Set: naringenin-3278
Species: Homo sapiens
Database: Harmonizome dataset CMAP Signatures of Differentially Expressed Genes for Small Molecules
Set type: small molecule perturbation
Association: gene-small molecule associations by differential expression of gene following small molecule perturbation
Measurement: gene expression by microarray

Increased expression (100):
- NAB2 (NGFI-A binding protein 2)
- MDM4 (MDM4 regulator of p53)
- SLC19A1 (solute carrier family 19 member 1)
- ZNF204P (zinc finger protein 204, pseudogene)
- PLAUR (plasminogen activator, urokinase receptor)
- LRFN4 (leucine rich repeat and fibronectin type III domain containing 4)
- RBMS2 (RNA binding motif single stranded interacting protein 2)
- RNF39 (ring finger protein 39)
- SZT2 (SZT2 subunit of KICSTOR complex)
- SMG6 (SMG6 nonsense mediated mRNA decay factor)
- F3 (coagulation factor III, tissue factor)
- GJB3 (gap junction protein beta 3)
- AXIN1 (axin 1)
- ADGRL1 (adhesion G protein-coupled receptor L1)
- RNF208 (ring finger protein 208)
- FLNB (filamin B)
- NR2F6 (nuclear receptor subfamily 2 group F member 6)
- UCN (urocortin)
- FUT4 (fucosyltransferase 4)
- MYBL1 (MYB proto-oncogene like 1)
- CIC (capicua transcriptional repressor)
- H4C3 (H4 clustered histone 3)
- TAF1C (TATA-box binding protein associated factor, RNA polymerase I subunit C)
- PTGDS (prostaglandin D2 synthase)
- UBOX5 (U-box domain containing 5)
- CTDSPL (CTD small phosphatase like)
- MAP2K5 (mitogen-activated protein kinase kinase 5)
- HIPK2 (homeodomain interacting protein kinase 2)
- TP53I11 (tumor protein p53 inducible protein 11)
- IDI2-AS1 (IDI2 antisense RNA 1)
- SYNE3 (spectrin repeat containing nuclear envelope family member 3)
- RPL10L (ribosomal protein L10 like)
- UNC119 (unc-119 lipid binding chaperone)
- PALM (paralemmin)
- BCR (BCR activator of RhoGEF and GTPase)
- FOSL1 (FOS like 1, AP-1 transcription factor subunit)
- CAPN15 (calpain 15)
- RAD54L (RAD54 like)
- MARS1 (methionyl-tRNA synthetase 1)
- H1-10 (H1.10 linker histone)
- SHFL (shiftless antiviral inhibitor of ribosomal frameshifting)
- SCAP (SREBF chaperone)
- ITPR1 (inositol 1,4,5-trisphosphate receptor type 1)
- GABRB2 (gamma-aminobutyric acid type A receptor subunit beta2)
- KLF4 (KLF transcription factor 4)
- RAI14 (retinoic acid induced 14)
- CHAC1 (ChaC glutathione specific gamma-glutamylcyclotransferase 1)
- FST (follistatin)
- MUC1 (mucin 1, cell surface associated)
- RBFOX1 (RNA binding fox-1 homolog 1)
- IRF2BP1 (interferon regulatory factor 2 binding protein 1)
- NT5DC3 (5'-nucleotidase domain containing 3)
- SULT2B1 (sulfotransferase family 2B member 1)
- LRIG1 (leucine rich repeats and immunoglobulin like domains 1)
- COPZ2 (coat protein complex I subunit zeta 2)
- MST1 (macrophage stimulating 1)
- ZNF516 (zinc finger protein 516)
- STK3 (serine/threonine kinase 3)
- CA12 (carbonic anhydrase 12)
- SETD1A (SET domain containing 1A, histone lysine methyltransferase)
- EVPL (envoplakin)
- LZTR1 (leucine zipper like post translational regulator 1)
- HBEGF (heparin binding EGF like growth factor)
- MAP3K6 (mitogen-activated protein kinase kinase kinase 6)
- RET (ret proto-oncogene)
- CTSD (cathepsin D)
- PIM2 (Pim-2 proto-oncogene, serine/threonine kinase)
- GRIP2 (glutamate receptor interacting protein 2)
- ABHD2 (abhydrolase domain containing 2, acylglycerol lipase)
- SPHK2 (sphingosine kinase 2)
- CLBA1 (clathrin binding box of aftiphilin containing 1)
- SLC11A1 (solute carrier family 11 member 1)
- SLC25A16 (solute carrier family 25 member 16)
- EEIG1 (estrogen-induced osteoclastogenesis regulator 1)
- NBL1 (NBL1, DAN family BMP antagonist)
- EEF2KMT (eukaryotic elongation factor 2 lysine methyltransferase)
- DPYSL4 (dihydropyrimidinase like 4)
- CPNE7 (copine 7)
- NBEAL2 (neurobeachin like 2)
- RPS2 (ribosomal protein S2)
- MTHFR (methylenetetrahydrofolate reductase)
- GPER1 (G protein-coupled estrogen receptor 1)
- SLC9A2 (solute carrier family 9 member A2)
- DNAJA4 (DnaJ heat shock protein family (Hsp40) member A4)
- FLT4 (fms related receptor tyrosine kinase 4)
- ENOX2 (ecto-NOX disulfide-thiol exchanger 2)
- ATOSB (atos homolog B)
- TCF3 (transcription factor 3)
- EGR3 (early growth response 3)
- PVR (PVR cell adhesion molecule)
- ST3GAL4 (ST3 beta-galactoside alpha-2,3-sialyltransferase 4)
- SLC35E2A (solute carrier family 35 member E2A (pseudogene))
- SIK3 (SIK family kinase 3)
- TBX19 (T-box transcription factor 19)
- BIN1 (bridging integrator 1)
- CACNA1D (calcium voltage-gated channel subunit alpha1 D)
- WDTC1 (WD and tetratricopeptide repeats 1)
- GPRC5B (G protein-coupled receptor class C group 5 member B)
- SGK1 (serum/glucocorticoid regulated kinase 1)
- SLC24A3 (solute carrier family 24 member 3)

Decreased expression (99):
ABHD17B, ABHD18, ACADS, ADAM15, ADAP2, ADGRG2, ANKFY1, ASAP1, ATAD5, BCAS1, CATSPERZ, CDKN2D, CHML, CSF1R, CYBA, CYP1A1, DIP2A, DNAJC28, DRC8, EGLN3, EIF2S3, ERCC4, ERCC6, ERN2, EXOC6B,
FLCN, GATC, GDAP1, GINS4, GNG7, GTF2H3, GUSBP3, H1-4, H2AC14, H2AC18, H2BC17, H4C6, HMGB3P1, HMOX1, HNRNPUL2, ID3, IFNAR1, IFT22, IRAK4, KCTD20, KCTD7, LIN7A, LINC03124, LRRC37A3, LYRM9,
MED18, MTERF4, NECTIN3, NEUROD1, NPTX1, NR1D2, NXPH4, OPA3, OSMR, PCDHA9, PNRC1, POM121, PRAMEF11, PRF1, PRKCE, QPCTL, RAB36, RALGPS2, RCAN3, RNF19A, RPGRIP1L, SGCG, SLC17A5, SNAI2, SPACA9,
SRD5A3, STT3A, STX1A, SUZ12P1, TIMM50, TMEM209, TMEM53, TNS2, TRMT2B, TWF2, WDR33, WDR62, WDR76, WFDC2, XPNPEP3, XRCC2, ZBTB38, ZNF205, ZNF211, ZNF329, ZNF532, ZNF652, ZNF747, ZNF770
